BRD-K69840642_HDAC6 inhibitor ISOX_JHUEM2_6.0_h_10.0_um
Homo sapiens, Harmonizome dataset LINCS L1000 CMAP Signatures of Differentially Expressed Genes for Small Molecules

Set type: small molecule perturbation
Association: gene-small molecule associations by differential expression of gene following small molecule perturbation
Measurement: gene expression by L1000 assay

Increased expression (88):
HMOX1, XCL1, CEACAM5, PLS1, SCGB2A2, IFITM1, STOM, RHOB, IFI27, SPINT2, CLU, SCGB1D2, GUSBP11, MGP, CSRP1, CA12, KRT7, CORO1A, SCGB2A1, C1QA, FOXO4, EFEMP1, F2RL1, BLVRB, CPA3,
ATP1B1, CITED2, TPSAB1, EPHX1, STX1A, IGL, VAMP8, RAB11FIP1, RAP1GAP, LIMA1, H1-2, AMIGO2, METRN, TUFT1, ZNF331, TPD52L1, TPSB2, ABCG1, ACOT7, SCNN1A, TIMP3, CD55, FCGBP, PTGDS, ITM2A,
TYROBP, CST6, EZR, TFPI2, PLA2G15, SYNE1, C1QB, ALOX5AP, GPD1L, TMEM41B, RNF167, GLRX, IGLV2-23, CREG1, 1060P11.3, IGLL3P, F11R, EPAS1, PRKCZ, LIPA, MICAL2, EGFR, CA2, NLRP2, PAWR,
CHMP2B, GNG12, CD24, TXNIP, CACNA2D2, DUSP10, S100P, ARPP21, CEACAM6, HPGD, GEM, ST3GAL5, RARRES1

Decreased expression (69):
- ABCC4 (ATP binding cassette subfamily C member 4 (PEL blood group))
- ACAA2 (acetyl-CoA acyltransferase 2)
- ALB (albumin)
- ALDH5A1 (aldehyde dehydrogenase 5 family member A1)
- AQP9 (aquaporin 9)
- ATF5 (activating transcription factor 5)
- BHLHE41 (basic helix-loop-helix family member e41)
- BID (BH3 interacting domain death agonist)
- CBFB (core-binding factor subunit beta)
- CCNG1 (cyclin G1)
- CIRBP (cold inducible RNA binding protein)
- COL9A3 (collagen type IX alpha 3 chain)
- CXCL14 (C-X-C motif chemokine ligand 14)
- FASN (fatty acid synthase)
- G3BP1 (G3BP stress granule assembly factor 1)
- GAA (alpha glucosidase)
- GAS2 (growth arrest specific 2)
- GNAS (GNAS complex locus)
- HACD3 (3-hydroxyacyl-CoA dehydratase 3)
- HMGA2 (high mobility group AT-hook 2)
- HNMT (histamine N-methyltransferase)
- ITGB5 (integrin subunit beta 5)
- KANK1 (KN motif and ankyrin repeat domains 1)
- KEAP1 (kelch like ECH associated protein 1)
- KRT14 (keratin 14)
- LEPR (leptin receptor)
- LIMS1 (LIM zinc finger domain containing 1)
- LOX (lysyl oxidase)
- MARCKSL1 (MARCKS like 1)
- MECOM (MDS1 and EVI1 complex locus)
- MICALL1 (MICAL like 1)
- MLLT11 (MLLT11 transcription factor 7 cofactor)
- MME (membrane metalloendopeptidase)
- MX2 (MX dynamin like GTPase 2)
- MZT2A (mitotic spindle organizing protein 2A)
- NME4 (NME/NM23 nucleoside diphosphate kinase 4)
- NUP62 (nucleoporin 62)
- OBSL1 (obscurin like cytoskeletal adaptor 1)
- PATZ1 (POZ/BTB and AT hook containing zinc finger 1)
- PIEZO1 (piezo type mechanosensitive ion channel component 1 (Er blood group))
- PIK3C2B (phosphatidylinositol-4-phosphate 3-kinase catalytic subunit type 2 beta)
- PLIN1 (perilipin 1)
- PLK1 (polo like kinase 1)
- PSPH (phosphoserine phosphatase)
- RCN1 (reticulocalbin 1)
- REPIN1 (replication initiator 1)
- RFX5 (regulatory factor X5)
- RPS27L (ribosomal protein S27 like)
- SLC16A1 (solute carrier family 16 member 1)
- SLC7A1 (solute carrier family 7 member 1)
- SLC7A11 (solute carrier family 7 member 11)
- SMAD1 (SMAD family member 1)
- SMARCA4 (SWI/SNF related BAF chromatin remodeling complex subunit ATPase 4)
- SNAI2 (snail family transcriptional repressor 2)
- TFPI (tissue factor pathway inhibitor)
- TGFBR3 (transforming growth factor beta receptor 3)
- THAP11 (THAP domain containing 11)
- THBS1 (thrombospondin 1)
- TIA1 (TIA1 cytotoxic granule associated RNA binding protein)
- TM4SF1 (transmembrane 4 L six family member 1)
- TNIP1 (TNFAIP3 interacting protein 1)
- TNS3 (tensin 3)
- TP53 (tumor protein p53)
- TSKU (tsukushi, small leucine rich proteoglycan)
- TXNDC9 (thioredoxin domain containing 9)
- UBE2E3 (ubiquitin conjugating enzyme E2 E3)
- UBQLN2 (ubiquilin 2)
- USP22 (ubiquitin specific peptidase 22)
- ZMYND11 (zinc finger MYND-type containing 11)
